# ZNF341

Organism: Homo sapiens
Source: CM4AI KOLF21J CRISPRi Gene Perturbation Atlas, Harmonizome

Up-regulated genes (292):
MCHR2, TXLNG, MSMP, CCDC170, PRODH, ALDH3A1, CD38, COLEC12, HTR3E, NFIX, TBC1D28, SPHK1, FAM167A, TAF9B, BAHCC1, AVPR1A, PHOX2A, ERFL, ADO, RBMXL2, GDF9, CCN4, SCT, SP7, LOC124905976,
SLC38A8, PF4V1, UGP2, OCA2, LGR5, LIX1, ASPN, CLDN1, SCAND3, ARR3, CACNA2D4, RHOJ, RAB40B, ZC3H13, HLX, DLX4, TDRD10, TMEM192, COL20A1, CELF6, ABCA6, SPINK6, BMPER, CFAP54, RNF133,
SLC28A1, AGBL5, TMEM255A, SMCO1, SYTL4, PALLD, LRRC59, SYVN1, FIMP1, FGF10, ANXA10, OR2A42, CDH17, PLGLB1, IGFBP7, KLF15, AMHR2, KLRF1, ANOS1, NEURL3, EFCAB3, TEX38, SLC23A1, SLC34A2, AANAT,
CITED1, ITGB7, RNF2, C12orf76, HLA-DOB, OLFML1, FNDC7, ESR1, CCDC134, KLF9, FGR, GPN3, POTEJ, SLC22A10, CIBAR2, ARMH2, NIBAN3, KLK12, XKR7, TRHR, OR9A4, DNAH12, KRTAP10-6, C22orf42, SYCP3,
FAP, TXLNB, SUPT20HL1, SLC9A8, CFAP276, SMIM31, LRRK2, SIKE1, ZNF469, SEMA3C, ISLR2, CCND3, HLF, ZNF644, SHOX, FCRLB, TNFSF8, SCLY, HSPA6, SPEF1, BTBD16, HIC1, ADAM33, PELI1, EYA2,
SLC13A2, PKDREJ, CNTFR, SPINK14, PRR35, H2BC3, CCDC83, PROKR2, AKR1D1, PDZD9, MYOM3, AMBP, CFAP74, PCDHGA7, IGFL4, TMC6, SMLR1, KCNV1, GC, LNPEP, TTC22, HSD3B7, KMO, DUSP29, DDX4,
SELPLG, SLC22A14, PKD2L1, CTSZ, IPCEF1, OR2L2, LMOD2, CIMAP3, KCNE4, BTG4, GNG8, PDCD1, JAML, GGT5, LHX6, ATP9A, SRSF7, BPIFC, RPL39L, CCT7, EGR2, PLEKHG1, GREP1, ABCD2, RIT1,
CSPP1, COL22A1, PLN, CIST1, TMEM275, ENPP6, PRSS53, THAP12, NUTM2G, SH2D6, PCDHB11, GJB5, ANO3, ADTRP, CRX, CCR3, PTPRB, C1orf162, RS1, ATRAID, ZEB2, TAF10, VCX3B, ZNF439, TAS2R60,
MRAS, TUBB1, FBXO41, CYP2A6, FBL, FGF20, F7, CRYAB, MAGED4, CD53, CIP2A, ABRA, POFUT2, IL22RA1, KCNK13, SAA2, GLIPR1L2, CNR2, SAPCD1, KLHL35, H4C14, ZNF594, MKRN3, HSP90AA1, SLC28A3,
SFRP1, LRRK1, LHX9, PSD2, ERN2, ZMYND10, PRSS41, SLC5A7, CYP3A7, UPK3BL2, FRG2C, MAEL, GRAP, TMIGD2, BRICD5, ST8SIA4, SLC6A18, CKM, TNFSF9, MAG, VANGL1, AMER2, GDI1, P2RY2, MLEC,
KHDC3L, DHRSX, RRAS, KY, MS4A7, SIX3, CDH10, SDSL, RNF17, CD86, PSG3, DPPA4, HORMAD1, OVCH1, ALDOB, CYTH4, FYRD1, WNT11, MS4A13, S100B, HES7, PCDH8, KLHL41, NDUFAB1, DNAJC21,
RFX4, TGM1, IDH3A, CHRNB3, UBE2D1, BCL2A1, ALDH8A1, TLR2, KLF1, ALDH3B1, AQP1, CNTN5, SLC6A17, GARIN6, TDO2, HAO2, CCNF
